Organism: Homo sapiens
Source: Enrichr library L1000 Kinase and GPCR Perturbations
Set type: genes differentially expressed after knockdown, knockout, mutation or overexpression of the named gene
Resource: https://clue.io/

Up-regulated or higher (300):
AANAT, ABCD2, ACTG1, ADCY10, ADRA1A, ADRA1D, AFF1, AMOT, ANGPT4, ANKRD36BP2, ANP32CP, ARG2, ARHGEF38, ASB1, ASCL3, ATG3, B2M, BEAN1, BIN3-IT1, BRDT, BUB1, C19orf73, CABP1, CAMK1G, CAPN10,
CAPZB, CCDC87, CCL27, CD226, CD300A, CDC25B, CDC25C, CDKL2, CDKN2D, CDON, CDY1, CEBPG, CEP97, CFAP43, CHIA, CHRNA1, CHRNB3, CHRNG, CLEC1B, COL19A1, COL4A3, CPAP, CRACDL, CTAGE11P, CTC1,
CYP2A7P1, CYP2C19, DDO, DDX6, DELEC1, DGKE, DKFZP434C153, DLGAP1, DLX4, DNAH6, DNAL4, DOCK6, DRD3, DUSP21, EDRF1, EEA1, EFHC2, ELK4, EPB41L5, EPOR, ERICH1, ERP29, ESF1, FAM66D, FANCC,
FBXL8, FBXO22, FCGR1A, FLJ11292, FLJ13224, FOXE3, FSCN2, GABRR1, GALR2, GAS8-AS1, GDF11, GLP2R, GLRA1, GML, GON4L, GP5, GP6, GPD2, GPR135, GPR15, GPR173, GPR3, GPR32, GSTK1, GTF3C5,
GUCY2F, H2AC16, H2AC4, H3-4, H3C1, H3C12, H3C7, H4C1, HCG9, HCRTR1, HERC2P3, HK3, HMGXB4, HMHB1, HNRNPU, HOXA6, HOXB8, HOXD12, HPS1, HTR7P1, IBA57, IFNA2, INSL6, ITGAM, KAZN,
KCNJ3, KCNJ5, KCNK13, KHDRBS1, KIAA0087, KIF25-AS1, KIF2A, KIR2DL3, KIR2DS4, KIR3DS1, KLHL11, KLK15, KMT2D, KRT35, KRT36, KRTAP1-3, LAT2, LCOR, LGSN, LIM2, LINC00474, LINC00588, LINC01558, LLPH, LOC100287387,
LOC389906, LOC441601, LOXL3, LPA, LPAL2, LPAR4, LRIT1, LRRC23, LRRN2, LSM4, LY6G6E, MAGEC3, MAML3, MAPKAPK5-AS1, MED9, MIA2, MLLT1, MPHOSPH9, MR1, MROH7, MTRF1, MYO10, NACA, NBR2, NCR1,
NDUFAF5, NDUFS4, NECTIN2, NEK2, NEU3, NFIL3, NOL12, NPRL3, NR1I3, NR2E3, OAZ3, OMP, OR10C1, OR10H2, OR10J1, OR12D3, OR1G1, OR2B2, OR2B6, OR2J2, OR5I1, OR7A10, OR7A17, OSGIN2, P2RY4,
PCDH11X, PCIF1, PDE6B, PDHA2, PDSS2, PECR, PF4V1, PGAM1, PGLYRP1, PHF2, PLA2G2E, PLAGL2, POU3F3, POU4F3, PPARD, PPBPP2, PPIAL4A, PPP1R37, PPP4R2, PRDM8, PREX2, PRKCE, PRKN, PRO2012, PRO2964,
PRPF18, PRR14L, PSG11, PSMF1, PTTG3P, RAB40A, RAD21L1, RAD51B, RAG2, RAP2B, RAVER2, RBM34, RBMXL2, RBMY2FP, RCAN3, RGS12, RHOA, RIOK2, RNASEL, RNF17, RNF40, RPIA, RPL13P5, RPL35, RPLP2,
RRH, RSPH14, SBNO1, SCARB1, SCN8A, SERPINB10, SIGLEC8, SLC35F5, SLC38A2, SMG7-AS1, SNRNP200, SNTB2, SOCS1, SOX14, SPATA1, SPEF1, SPX, TAOK2, TAS2R3, TCF20, TEC, TECTA, TFAP2C, TIMM9, TNN,
TNP2, TRIP4, TRMT9B, TRPC7, TSKS, TSSC4, TUBB7P, TULP2, VEZF1, WNT6, WNT7A, XAB2, ZBTB40, ZFP36L1, ZIC4, ZNF205-AS1, ZNF214, ZNF460, ZNF471, ZNF492, ZNF701, ZNF749, ZNRD2, ZSCAN12, ZSCAN5A

Down-regulated or lower (300):
ABCD4, ABCG4, ACHE, ACTB, ACTR8, ADAM20, ADAM5, ADAMTS8, ADCK2, AFDN, AFF2, ALKBH4, AMHR2, AMN, ANKRD26, AOC4P, AP4M1, ARFGAP1, ARIH1, ARMC7, ASH1L, ATF7, ATG10, ATP5F1E, ATXN8OS,
B4GALT7, BORCS6, BUD31, C14ORF56, C2CD2L, CACNA1I, CACNA1S, CAMKV, CCL7, CCN4, CDKN2B, CDX4, CEACAM4, CEP15, CEP295, CHRM2, CHRNA6, CLTB, CNGB3, COG4, COX4I1, CPLANE1, CPLX2, CPT2, CRYGD,
CSNK1G1, CT55, CUL3, CYP2R1, CYP4A22, CYTH3, DCAKD, DCLK2, DELE1, DICER1, DPYSL4, DRICH1, DTX2P1-UPK3BP1-PMS2P11, DUSP26, E2F4, ECE2, EEF1A1, EEF1G, EEF2, ENTPD2, EPM2A, ETV3, EXOG, FARSA, FEV,
FGF21, FLJ11710, FOXP3, GAST, GDAP2, GLP1R, GOSR2, GPATCH2L, GRIN1, GRIN2B, GRM7, GSN-AS1, GSTZ1, HMGXB3, HMX1, HPSE2, HRH3, HSF4, HTR1E, HYAL4, IFNA17, IFNA6, IGHG1, IKZF1, IKZF4,
IL1RAPL1, IL22, IL27RA, INF2, INPP5K, ITFG2, KANSL3, KCNA10, KCNA4, KCNAB3, KCNG1, KCNK15, KCNQ4, KDM4C, KIAA0509, KIR2DL4, KLF17P1, KLHL23, KLK13, KLKB1, KRT32, KRT8, KRTAP1-1, LENEP, LFNG,
LINC00652, LMX1B, LOC100129648, LOC100130741, LOC729164, LOC730227, LOC79015, LRCH4, LYPLA2, LYPLA2P1, MADCAM1, MED14, MED18, MLLT10, MMP24, MMP25, MSL3, MTMR8, MYCN, MYH14, MYL10, N4BP1, NECTIN1, NEU2, NEURL1,
NEUROD4, NHP2, NOVA2, NPAS1, NPPA, NPVF, NRF1, NT5M, NUDT7, ODAD2, OGFR, OPN1SW, OR7C2, PACC1, PADI1, PAX9, PCDH1, PCDHGB5, PCNX1, PCYT1B, PDX1, PDZD7, PHAF1, PIK3R5, PLAA,
PLAAT2, PLOD3, POLG, POLH, POLR2I, POU6F1, PPIA, PPP2R5E, PRDM1, PRR3, PRSS23, PRSS53, PRY, PSMC1, PVT1, PWP1, RALGAPA1, RARG, RC3H2, RDH8, RECQL5, RHO, RING1, ROM1, RPL10,
RPL12, RPL13A, RPL18, RPL19, RPL21, RPL23A, RPL24, RPL27, RPL30, RPL32, RPL39, RPL41, RPL7A, RPL9, RPLP0, RPLP1, RPS10, RPS12, RPS13, RPS15, RPS15A, RPS18, RPS19, RPS23, RPS24,
RPS25, RPS27, RPS27A, RPS28, RPS29, RPS4X, RPSA, RTEL1, S1PR2, SAP18, SCAF8, SCAND2P, SCFD1, SCIN, SCN4A, SCNN1G, SDC1, SEC14L4, SEL1L, SEMA6B, SGCD, SLC15A1, SLC24A1, SLC25A38, SLC35H1,
SLC49A3, SLC5A5, SLC6A11, SLIT3, SMAD9, SMPD3, SNAPC3, SPDEF, SPTBN4, SRC, ST3GAL4, SYDE1, SYT2, TACR1, TAF1, TAF4B, TBC1D2B, TBX6, TECPR2, TEDAR, TEX11, TLX1, TLX2, TMF1, TP53TG5,
TPSG1, TPT1, TRBC2, TRGV5, TRIM15, TRMT61A, TTC22, UBE2A, UBE2J1, UBE3A, UBOX5, UCP3, ULBP1, URM1, USP24, VPS26C, WNT8B, XCR1, XIST, ZBTB7B, ZC3H7B, ZNF154, ZNF197, ZNF79, ZNF839

Gene set: SIK1 knockdown 96h MCF7
